Gene set: CRCGN014_HEPG2_24H:J10
Species: Homo sapiens
Database: Harmonizome dataset Carcinogenome Chemical Perturbation Carcinogenicity Signatures
Description: 1,4-dimethyl-5h-pyrido[4,3-b]indol-3-amine acetate 20.64 um perturbation at 24 h in HEPG2 (Carcinogenome)
Set type: small molecule perturbation
Association: gene-small molecule perturbation associations by differential expression of gene following small molecule perturbation
Measurement: gene expression by L1000 assay

Increased expression (1000):
DPH2, GHR, MMP2, LOXL1, FBXL12, PTGS2, TGFB3, TRIM13, RPL39L, BPHL, TENT4A, FUT1, NR1H2, STIMATE, CIAO3, DFFA, CPSF4, UBQLN2, IFNAR1, P4HTM, CAPN1, ST3GAL5, IL1B, NFKBIE, H2BC21,
SHB, NPDC1, RAB21, DYRK3, FAIM, GFOD1, PPP1R13B, NGRN, NOTCH1, FCHO1, H2BC12, MSRA, FOS, BUB1B, PTMS, EDN1, BACE2, UBE2L6, BZW2, DNM1, IGFBP3, ARL4C, TCEA2, CBR1, TERT,
TSC22D3, CDC45, RTL8A, EML3, TRAPPC6A, CCL2, INPP4B, AP3B2, ITFG1, PLP2, PTK2B, PRKX, CEBPD, PEX11A, MOK, PTPN6, JCAD, SPON1, MAMLD1, LRRK1, STX4, ARMCX5-GPRASP2, SOCS2, MLLT11, SLC27A3,
NIT1, PRSS16, RAC2, SRI, PIK3CA, TIMP2, ROBO3, SYP, SNX7, CACNB3, ZBTB3, FGF18, CXCR4, KIF26B, UNC13A, MUC1, SUGCT, GPC1, TDRD12, HEMK2, TIMM22, CORO1A, ARMCX4, TOP6BL, CAB39L,
OXCT1, TRHDE, ARHGEF9, CYB561, ZBTB48, CRMP1, TBXA2R, ARID5B, SLC35A1, ZNF589, TBC1D17, SLC16A2, BTK, ETS1, ANO2, CPLX3, RFNG, MOCS1, GJD3, SUSD4, SPATA7, HEBP1, SOX2, WASHC5, ELMO3,
PTGER2, FZD1, GABRA4, EMC10, TFAP2A, PID1, PSME3IP1, SARM1, CAPN9, CXCL2, AIPL1, SLC30A4, CDC42EP3, ITGA1, EPN2, C2CD2, SMIM40, ATP11B, ARPIN-AP3S2, ACVRL1, DGKA, CDH22, AJAP1, PHKG2, CHST4,
RGS19, ICAM5, SCRN3, MSLN, PLA2G4A, LDOC1, PTGIR, ST8SIA3, DOC2A, CACNA1C, TNFAIP8L2-SCNM1, IFT22, DNAJB5, PRKAG2, NUP62, SH3BP5, PPP2R5E, HPSE, ADIRF, ARHGAP8, STON1, PDE9A, DGKB, PMAIP1, ANGPTL3,
RRS1, CAMSAP2, CLDN7, APOBR, RAI14, IKBKB, CSNK1E, ALAS1, PTPRK, EPS8L1, RGCC, PDE5A, ANKH, NEUROG3, LIMD2, PRKCQ, GPR162, SLC2A11, KCNA10, ARHGEF4, CKMT1A, STXBP5L, FGFR2, COG2, MUC16,
ADCYAP1, SNAP29, TMEM158, SYNE2, ZNF415, CAMK1D, STK10, RHEX, RRAS, NALF1, NVL, POLM, SLC8A2, ZKSCAN3, PRR15L, PPM1E, SYNDIG1, CALM3, LYN, SYN1, MMP24OS, MAGI2, PLCH2, SLC34A1, DFFB,
HSD17B6, SNX13, TAGLN3, APBB3, B3GALT4, ENTREP2, KCNB1, ZNF74, H1-2, NCS1, CRELD2, SCN3B, TMEM109, RCBTB2, ACKR3, HUNK, SLC7A10, CDHR5, NOL3, GHSR, BAMBI, GPR27, SCN3A, HYI, PCLO,
PRAF2, PRKCI, LPCAT4, ZG16, ZNF514, IFT54, EPN3, THSD4, FBXO41, SPINT1, INA, STEEP1, EML1, TRHR, CA7, CRIP2, CTSD, MOB3B, FABP6, BARX1, RPGRIP1L, RNF44, CTBP2, ZSCAN9, PGAP4,
NXPH4, SLC22A13, PTPRC, ALX3, COL4A1, LIN37, KCNK3, ATP6V1B1, ZNF257, ZNF239, LIN7B, ST6GALNAC5, FRMPD4, KCNJ8, ITGA8, MAPK11, PCK1, CCNK, NMBR, PRDM14, VAMP1, LMAN1L, B3GALT2, ATP2A3, SLC27A6,
ADRA2B, THAP7, CAMKV, RPUSD2, NIPAL3, RIPK1, PTPRN, GDAP2, CACNG3, HTR1E, GPR153, NEUROD1, KIAA1614, STARD5, FLT4, VWA5A, GLT8D2, C2CD2L, PRKG1, ZNF467, RUBCN, GUCY1A2, REM1, PAX8, KCND1,
PIK3IP1, ZHX3, JAG2, PARP6, CLIP3, HSPB3, ARHGAP22, TSPAN12, C5AR2, SLC17A4, OR10H3, GBA3, GHRH, TLR3, GPR85, AQP8, GJB5, MYCL, EMX1, FRMPD1, SLC9A3, PRKCE, CDKL1, PAF1, STAU2,
SHISAL1, ZNF613, HCFC1R1, RPS6KA6, EID1, SULF1, SLITRK2, ADH1A, KHDC1L, PGBD5, SHC3, TBX5, XRCC3, FEZF2, SORCS3, BSN, AOC1, ARHGAP28, KIAA0408, RTN2, RAB43, PARM1, SQOR, MKNK1, VAV3,
RASL10A, PSMB10, H2BC17, RTL10, TSEN2, INHBA, KCNJ5, AQP7, PPEF1, IKBKE, TNFRSF25, GUCA2B, KCNMA1, ANKRD6, P2RY4, GPR132, TEX13A, DNAJC17, NHLH1, RBPJL, NXPH3, CHRM2, ZNF34, GRIN2A, COLEC10,
COL8A2, LTBP4, RTP4, OMD, PRELP, CD9, PDE1B, RNF2, RAI2, CCDC71, B3GALT1, ZNF221, PTPN1, RHBDL1, MMP13, HOXB1, MAPKAPK5, PCDH7, PROP1, SPEG, FGF12, TSKS, GPATCH2L, CA4, MAPK12,
RASL11B, TREH, ACTL6B, DKK3, KAT6A, HTRA1, RASAL1, SOX18, MYO16, MTFR1, DUSP4, ZNF573, PTGER4, GPR12, SCN2A, SSTR2, CD83, CTNND1, IL10RB, BRINP1, SLC4A8, PKD2L2, TAS2R16, GAS6, GRM5,
GPR50, INO80B, INSRR, SH2D3A, LOC124904942, KRT3, SPIN2A, CDK3, INKA2, SPTBN2, PPARD, ARMCX1, HSF1, MYBL1, SCN8A, PDE12, NTNG2, ISYNA1, WRNIP1, PALM, PIK3C3, PCDHA2, PARP8, NDST3, BEST2,
CDC37L1, SORBS3, ZBED2, NIPSNAP3B, WNT7A, H2BC5, CALHM2, PACS1, ANGPTL2, CDC50B, GNAT2, SLC9A2, CASP10, VTCN1, CYB5R5, HOXC4, POU6F2, GABRR1, C3AR1, ADRA2C, FMNL3, PLAAT1, HCN4, KLK8, KCNS3,
SLC6A12, KCNA1, CEP41, EDN2, SPIN2B, ZNF250, ANXA1, ARHGAP25, GDI1, TBPL1, MS4A12, TRIM46, BMP5, LOC122526780, TAF5L, TRPC4, SNPH, KCNB2, TIMM50, CLDN14, PLPPR4, ABCA1, SRD5A2, IL36R, ADAM2,
BTBD8, FKBP6, CLIC5, WNT6, ACVR2A, ZFR2, TMEM259, FGF5, VPS35L, AKT3, DUSP11, CD37, METTL2A, MN1, NR5A1, PTPN7, RIPK4, RFPL3, AMELY, MSI1, ZNF345, INSIG1, IRF6, CCDC85B, ARRB2,
TEF, ZNF362, ADGRG1, DRP2, NTF3, KCNIP2, PRRG4, STARD8, STYK1, DCAF16, OPN1MW3, RASA3, EMILIN2, MC5R, CPLANE1, AP3M2, CHRNB4, AKAP5, LPAR3, CAPN11, LOC124900193, DNAI4, ARL15, GRIK4, TNF,
ZNF154, CCDC121, H2BC9, OR2C1, FAM246A, APOL3, H1-5, CBR3, TES, KIRREL1, TMEM176A, CYP2C8, APOL5, KERA, ZNF500, SLC25A12, CHD3, ZNF141, MEP1B, SEMA3D, SMPDL3B, CD200R1, CEBPZ, FGF23, ZNF623,
RTL8C, LEFTY1, BTBD7, EXD3, KCNAB3, ZNF692, CEP72, ZNF234, GABRG3, RNF25, MCOLN1, SV2A, NNAT, CSRNP2, WNT4, LRRTM2, PEX5L, SCG3, TAS2R4, NHLH2, FAM204A, CAV1, FST, CDK5R2, DNMT3A,
ORAI2, RNF17, NHERF2, LCN2, SCN4A, HAO2, BDKRB1, SYN2, TBX1, RB1, MOSPD3, LPAR2, TJP3, IFT27, TP53BP1, PRRG3, CLDN3, MAGIX, SLC5A2, ST18, EXO5, ELAC1, IQCC, TAS2R3, CRYBA2,
ADCYAP1R1, KDM8, DNAJC28, H2AJ, ADAM9, KL, SCG5, PLEKHA2, DYRK2, CCDC28A, IER5, OR1D2, ZNF225, SEPTIN5, CEP70, ZNF205, HTATSF1, DNAH2, CENPQ, TRO, PTK2, MTMR10, VENTX, GUCA2A, TCP11,
LTB, GPR21, RFX3, RNF186, OLFML2A, ARHGAP4, KIR3DL1, HTR3B, FOXH1, CAMTA2, VGLL1, ARC, RIMBP2, GLI2, SPIDR, CHKB, ZNF675, ZNF557, LINC02854, EPHA3, CRABP2, G6PC2, RIC3, ASXL3, GRAMD1C,
RRAGB, DCUN1D4, RAB6B, GNAT1, PHF13, ZNG1A, CDADC1, LRFN3, LRRC19, ONECUT1, PTPRU, LRRTM4, FAM131B, SUPV3L1, CRLF2, IFI16, OR2H1, PRICKLE3, SLC24A4, TNNT1, CCL7, ACVR2B, TNFSF12, ZNF839, CNOT3,
SBDS, TMEM35A, RIMS1, FSHR, EFNB3, TICAM1, SMNDC1, IFT70A, MUC2, NT5E, HSF4, SSTR4, LOC124904395, H2BC15, EHD2, SLC19A3, SPI1, PLEKHF1, GSDMB, TACR2, MZB1, THNSL1, ZNF354A, SRD5A3, CDH9,
KCNG1, CDKL3, ATRNL1, EMP2, SIGLEC9, HOXA2, BRDT, PCSK2, RNLS, KLF8, HIRIP3, IL1R1, INSL5, PTGS1, IL10RA, ITIH1, CDHR1, RALYL, MEAK7, ZFP2, GABRA3, CHRNA10, IQSEC2, BNC1, KMT2D,
ZFP36, KMO, E4F1, AANAT, KRT83, AIRIM, PACC1, POLI, DRD1, FBXL18, PDE6B, FOLR3, KRT12, ATP8B3, ZNF471, PAPOLG, DPYSL3, PRSS23, PCDHGA11, PCDHA9, IGFBP5, MEF2C, JHY, ANO1, HPCA,
LATS1, MUS81, GDAP1L1, KLF7, HSFX2, ALK, B3GALT5, NRXN3, MKRN3, DGKI, ERBB4, HCRTR1, HAO1, ARHGAP44, KRT32, IKZF2, MAP9, GALNT8, SIX6, SIK2, GPR75, CNGA1, UBE2W, S1PR2, SEMA3E,
SLC22A2, PDE4A, RAPGEF3, TRIP11, PURG, AFAP1, IQGAP1, ADORA2A, TNFRSF6B, GJA5, MYBPH, ADH1B, ESS2, ADAMTS20, ARHGAP35, NPVF, ERC2, GNL1, INPP5K, SMYD3, VWA7, ZNF710, DYNC2H1, E2F2, MRNIP,
ZNF688, PLAAT2, PIK3R5, SYN3, GPR63, PRDM12, EFR3B, PROZ, OR3A3, TDRKH, CCDC181, REC8, GRM7, PITPNM3, YBX2, MASP1, GDF10, TRIM36, RAPGEF1, CLUL1, KCNH6, TYW2, CD1D, EYA3, ECM2,
CETN1, LNPEP, PTP4A3, PRMT8, RGS16, PAX4, ADAMDEC1, CHRNG, EXPH5, CDH6, MORC3, KCND3, DCX, ZIC3, SALL2, ATOH1, SEMA7A, OTUD7B, LZTS3, LRRC49, NACAD, EPB41L4A, PSORS1C1, MMP1, PSMC5,
SHCBP1L, CHRM5, IMPG1, KCNC4, SLCO3A1, CSDC2, RING1, ZNF407, KCNAB1, UBE2Q1, ADGRE5, N4BP3, SERPINB2, CCDC106, SIGLEC8, ATP2B4, ZNF780B, H2AC7, RUNDC3A, RRH, ASPN, SIGLEC6, FAM149B1, TMEM204, GRB7,
BEGAIN, DOCK3, GPR45, FBXO21, NIPAL2, RFTN1, PPIP5K1, COPZ2, PPFIA2, IKZF4, SPAM1, SLC28A1, CYP4A11, DPYS, DUOX1, SCNN1A, NYX, PGM5, PIGB, MYCN, SAYSD1, MTNAP1, MRAS, S100A14, GRIN2B,
DYNC2I1, ARHGEF7, PBLD, H2AP, CFAP43, CIRSR, TGFB1I1, HLX, GPER1, PTPRF, DRC11, LOC107985101, MMP24, SH3GL3, GPRASP1, ASIC1, ZNF682, CELSR2, HRK, HECW1, OR11A1, CYP17A1, IL15RA, DRD2, NPHP1,
SPATA17, H2AC11, SLC1A3, TACO1, IL25, HIC1, EFCAB14, PIAS1, SEMA4A, WNT2, REEP2, FSCN2, DMTF1, ZNF155, NPRL2, FBXL7, SPRED2, CRYBA4, PFKFB3, OR1E1, NHLRC1, RUSC2, KCNA4, LGI2, KIAA0513

Decreased expression (1000):
SLC7A5, CASC3, PPP2R3C, CRYZ, TXLNA, GDF15, FASTKD5, SKIC2, PCCB, EAPP, KDM3A, TM9SF2, STAMBP, MYC, CDK4, LBR, CLTC, ASCC3, GALE, COG4, NNT, PLOD3, RPS4Y1, TCTN1, TCERG1,
PSMG1, TIMM9, SNX6, STK25, SLC5A6, AFG3L2, CNDP2, B4GAT1, PUF60, C2CD5, DSG2, IBTK, HDAC2, TXNL4B, CDC25B, ETFB, CCNA2, TGFBR2, ZDHHC6, VAT1, IARS2, GAA, HYOU1, ARFIP2, LDHD,
SEC61A1, ZW10, LYPLA1, PYCR1, CHPT1, TERF2IP, BLMH, RPIA, ABCB6, DNM1L, TOP2A, SPAG4, SDHB, ENOPH1, RNASE7, PROS1, ANKRD10, ATP6V0B, PLEKHJ1, ATP1B1, STUB1, NFKBIA, HMGA2, AKR7A2, GTPBP8,
VPS4A, YME1L1, DDB2, TLCD3A, INTS3, MTHFD2, AMDHD2, PARP1, ABCF3, CARMIL1, BST2, DCTD, GLOD4, CMC2, PEBP1, UBE3C, CHMP4B, FPGS, IDE, TIMM13, COPB1, RPP38, ELAVL1, UGDH, APOH,
CCT7, IDH1, SACM1L, UBB, MGST2, THAP11, BLVRA, SUV39H1, RNMT, IQGAP2, MRPS2, CEBPA, IGFBP1, EIF3B, FKBP3, SEC23A, CTNNAL1, C5, TLE1, EDF1, SSR1, MYLK, CDKN1B, ANAPC1, AGMAT,
USP1, JMJD6, MRPL12, CKAP5, EPB41L2, BECN1, IST1, TRIP12, XPO1, RBM14-RBM4, HDAC1, RFC2, DHRS11, PUM2, NPC1, HSPD1, LYRM1, RPN1, OLA1, XPNPEP1, RPS29, PLIN3, MUL1, DHRS7, PTPN12,
STT3A, COMMD3-BMI1, GMDS, ATP1A4, ADO, CNIH1, MAP3K4, PCNA, SNX17, P4HB, MARCKSL1, LRPAP1, FBXO7, DAG1, SRP54, RPS15, CDC20, YTHDF2, RPS19, RPS27A, CST3, PSMD7, DDB1, UBP1, MYDGF,
MPZL1, FABP5, SLC25A13, SF3A1, MLEC, PCBD1, CCT4, IFRD2, GTF2E2, PCM1, RPS27, MBNL3, ACOT9, COASY, PTER, ABCE1, YTHDF3, ASAH1, ADAM10, RPS6, RPS18, RETREG3, MRPL19, LGMN, TWF2,
NAE1, CDK7, RPS6KA3, TRPC4AP, COCH, RPL7A, RPL23A, TESC, GTPBP6, KDELR2, CAPN7, COMMD1, SLC25A46, FTL, AHSG, TFB1M, USP33, RPS12, ICAM3, SEC16A, MNAT1, ATMIN, DCK, LRP10, RPLP0,
NIPSNAP1, PGM1, KIF2C, MAGED1, SOAT2, TBC1D3G, SELENOF, PLK1, KEAP1, RTCB, GLRX, RPL41, COMMD3, MEMO1, APOA2, SLC35B1, AAR2, HEATR3, RBBP4, POLR2G, LARP4, PRDX1, KDM1A, IGF2R, SUZ12,
PTCD3, HKDC1, UQCR10, MRPS16, ERH, CENPN, LAMP2, GPATCH8, SEH1L, YARS1, HSD17B11, RNF4, DYNLT3, RALB, RPS17, ETV4, HACD2, RPS26, SUMF2, LASP1, TBC1D4, XPO6, ZNF274, RPL32, SLC19A2,
RPL7, ZNF518A, VDAC1, PIP4K2B, RPS15A, RRAGA, ECHS1, TSPYL1, SUPT16H, NDC1, TOP2B, TRIM28, GCNT3, IPO5, ATP13A2, WDR1, ACAA1, ALDH18A1, KMT5B, ASPSCR1, SLC3A2, NAP1L4, TMX1, PPA2, USP8,
TNFRSF10B, SPTLC1, RPS10, RPS3A, KRT10, RPS2, PLOD1, TM9SF3, PSMD10, UGT2B28, MRPS7, HMGCS1, PIP4K2A, POLR1A, RPS4X, EMC8, PMPCA, HNRNPR, G3BP1, SKIC8, SNRPF, THAP12, SEC61G, SLIRP, RPL30,
IGF2BP2, DKK1, CHERP, CDC123, MICALL1, RPAP3, PLA1A, USP7, EEIG1, PTGES3, EML4, EPRS1, ITIH2, JADE1, MTG1, HACD3, TSTD1, PPM1H, PGC, APOA1, POLE2, RPLP1, ANAPC5, SF3B5, ABCC2,
CHEK1, DNAJC1, CMPK1, SERPINA3, ANXA5, PSMC6, TATDN2, UBA6, BZW1, PSME1, PPP1CA, ASAP1, RPS13, PPP1R8, PPP1CC, MRPS35, RPS23, CHKA, RPL27, GPX2, SIAH2, SNX5, SERBP1, SEC23IP, DNAJB1,
ACSL3, DIABLO, SCAF8, MAPK1IP1L, COA3, RPS16, CHCHD3, AHCYL1, ZNF189, HSD17B12, YTHDC1, RPL18A, CHSY1, USP22, ZBTB11, EEF1A1, UBE2NL, GRSF1, CHEK2, GFPT1, DUS1L, UQCC1, DYNLL1, RPL13A, ERAL1,
NUP43, RPL36, RPL11, ZNHIT3, GCSH, GDI2, GABPB1, GPC3, CNPY3, CPPED1, PPID, SYNGR2, CDK1, NEDD8, ATP6V1G1, DUSP13A, ZBTB35, SRPRB, WAPL, BUD23, PHGDH, SRC, PGAM4, RPS11, CSTF3,
ZNF556, CTR9, PDIA5, SRSF9, NDUFA1, FAM53C, ZDHHC18, ZMPSTE24, ANKRD17, ERBB3, OAZ1, ERP29, PRPF39, MRPL23, COQ3, DYNC1H1, RPL27A, PSMB1, ZNF443, COX7A2, KARS1, TUFM, ECHDC1, ABL1, SLC22A3,
QDPR, ACTG1, DHX15, VAPA, HERPUD1, HNRNPA2B1, CORO1C, CARS2, RPS27L, ACTR10, SCFD1, MED28, MELK, ALG6, EBNA1BP2, TMEM135, PRNP, YTHDF1, JPT1, ATP7B, AKAP17A, HIF1A, SERPINC1, GOLGA4, RPL39,
TGFBR3, IGFBP4, TRAPPC3, RBBP7, TSPAN6, ISCA1, CD164, FDFT1, SLC37A4, TTC27, TPT1, RAB7A, ATF5, MARCHF7, CASK, SLC30A9, ZNF593, DDX19A, MRPL42, GATA4, LMTK1, MTUS1, MKRN2, PAICS, PIP5K1B,
GALNT10, IARS1, RPL37, RAB5IF, COL9A3, ATP5IF1, UTP20, MID1IP1, SEC31A, MATR3, NIP7, PIEZO2, SRSF3, LPGAT1, KIAA0232, RAB4A, PSMB3, S100P, BHLHE40, PSMD8, EDC4, SLC7A11, C1GALT1, ODAM, PSMA3,
MAN2B1, TTK, TSKU, POLA1, UBE2E1, MRPS30, RHOT1, EMC6, CLPX, PGRMC1, MAPK6, BAG2, ARHGAP12, ACBD3, TSPAN3, TSPAN14, RPS24, SCML2, DLGAP5, DCXR, CCT3, UROS, RSAD1, ARCN1, PXMP2,
DLAT, ATP5MC1, POLDIP2, RPP30, AKR1B10, P4HA2, RHOF, CTSG, CAVIN2, CNOT7, NPR2, HNRNPH2, TMED2, LRRC20, INTS13, DENR, DDX54, LTF, AGA, SARAF, ATP6V1D, MICU2, SNRNP25, PPIA, SAMM50,
NPLOC4, CPOX, SLC25A6, NANS, NCOA4, FIS1, MTPAP, TRAPPC2L, SQSTM1, LOC112694756, LSM7, ENTPD6, GAS2, UBA2, TMED10, TOMM34, RMDN1, ASNS, TMEM147, ZNF672, ALDH9A1, PTBP1, PRKCZ, NELFB, SF3B3,
NDUFS5, MRFAP1L1, RAN, SEC24A, GALNT1, TOMM70, EIF3I, RETSAT, EIF4E, NDUFC1, DEPDC1, S100B, CAB39, GLB1, MAP2K4, OTUD3, ATP5MF, RPL19, POLR3D, AKAP8, DNAJC10, VPS35, RPL18, UFM1, CBFB,
NLRP2B, APOO, SRRD, PRPS2, SNRPG, DHRS2, PSAT1, PLS1, RPN2, ENDOG, TUBG1, TALDO1, ASF1B, MSL2, SCRIB, WDR43, POLR2F, RPL21, HAPSTR1, RCN1, MBIP, NCOA6, FER, ANXA7, LOC124905557,
DUSP6, TMCO1, PITRM1, IMMT, RPL9, USO1, PNN, DDX5, FGL1, VTA1, GATB, SAA4, DDX1, SCARB1, UQCRQ, ARL6IP4, GYS1, SHOC2, EED, LARS2, SBNO1, HSPA5, COX6B1, IGFLR1, G6PC3,
CTNNB1, CHI3L2, SMARCA5, HOMER1, CCT6A, DDX10, ARL6IP1, LRPPRC, IGLL1, ARPC5L, LAMC1, HSPA4L, DAZAP1, VGLL4, SKIC3, COPS4, STOML2, CARM1, HPD, CRTAP, GFUS, GAPDH, DDOST, AXIN1, RPS7,
SELENOP, DDX46, PYGL, MTTP, NUP98, WSB2, ATP6V0C, COXFA4, SNAPC1, HNRNPDL, PSMA5, STXBP2, CD320, RBM15, MTO1, RDH11, SUB1, STMN1, PCTP, MSX1, TSPAN4, DDX3Y, CASP3, CBX3, CD58,
AMBP, CLCN3, VCP, SPHK1, COMMD8, LAMTOR3, ATG9A, TCN1, RCC1L, IL32, MSMO1, UGCG, MEAF6, GMFB, GTF2H5, CSE1L, TMBIM6, ARSL, NOLC1, TCIM, F5, TP53, PPP2R2A, EIPR1, MTCL1,
P3H1, RPS8, YRDC, BCAS3, ASDURF, CKS2, CRY1, PRPF18, IER3, SACS, BNIP3, MYO6, SSUH2, AARS1, ERBB2, PSMA6, MRPL3, SMC5, EMID1, SLC43A1, HMGN1, URM1, PDSS1, AGTPBP1, FAM169A,
UTP18, GCFC2, GGNBP2, RPP40, CCNC, FBXO11, SUCO, ADI1, COPG1, GPX4, MLLT10, ZBTB38, CLTA, NGLY1, ORC6, ETNK1, PTS, RPL6, CYTH1, NRDC, TIA1, CTSL, SREK1, UPF2, AATF,
TM2D1, APOC3, NIT2, UBE2N, TMEM208, TMED3, GOLPH3, COX8A, PFAS, DPY19L1, IDI1, FGG, NME4, CNOT9, PRDX4, SOAT1, SOX9, ALDH1A1, GPAA1, SYPL1, DYNLRB1, RPL36AL, EHBP1, MZT2B, TMPRSS11E,
GCA, CHD1, FGB, FBXL4, POMP, LANCL2, PRPSAP1, ZMYND11, TRAPPC12, PROSER1, LYZ, CD151, PRMT1, HSPE1, MED23, CANX, PMF1-BGLAP, CDKN3, EEF2, TRIAP1, POLR3K, RPA3, PRKDC, SRP72, SNX11,
CPVL, TPM1, SPINK2, TMEM59, GUF1, TMEM33, NUDC, UQCR11, ATP5PD, SNRPC, NEDD9, SMG5, NUDCD3, CXCL5, CEP76, CPNE1, PSME2, ITGB5, VWA8, TMEM11, ATP5ME, SLC6A14, PRPF38B, MYBPC1, BTBD3,
CHMP6, CCNL2, CCDC59, SMARCA4, RBM10, TDG, LRRC47, GCNT1, ITGB3BP, SEPHS1, MAD2L1, FLNB, POTEF, PCYT2, PIR, ASB9, PRMT3, DNAJC5, PJA2, NELFA, PHB1, NUBP2, PPARG, ACKR1, CTSH,
MIA, AACS, RNF11, BBX, ZZZ3, CAPRIN1, GRPEL1, RPS6KC1, DECR1, ZNF207, BMPR1B, SERPIND1, EXOSC10, UBE2K, YWHAQ, ANXA3, SEC13, PSMB4, SNRPB, YARS2, NPEPPS, ATAD2, AIMP1, ARF4, UQCRH,
INSL4, EXOC5, UAP1, GOLGA3, REXO4, LRRC59, UBE2E3, BCLAF1, DMTN, ARMCX6, B2M, ECI2, CAAP1, RPL35, TMED5, IL17B, ANP32E, SLC39A6, USF2, HSP90B1, BAZ1A, DTYMK, FOXA2, NDUFA3, CEP43,
ODF2, KIN, GOT2, KANSL1, KTN1, NCK2, ARFGEF2, SLC2A8, CNPY2, SHCBP1, TMEM87A, COLGALT1, PTOV1, ITCH, PIPOX, TMEM165, PUM1, PDZD8, S100A9, E2F6, PDK3, PSME3, BTBD1, PSMD2, SLC39A14,
DHX29, TBP, COQ2, CHFR, ATAD2B, HNRNPM, RAB5B, CD59, PPIP5K2, SEMA3B, GRB14, ABCD3, PSMD14, ZNF146, DMAC2L, CH25H, TUBA1B, COX7B, UBC, MINDY1, HSBP1, WDR12, CLPB, SYNM, ATP5F1A
